# 2,3,7,8-tetrachlorodibenzo-p-dioxin 10852289 mouse GSE2812 sample 3602

Organism: Mus musculus
Source: Enrichr library Drug Perturbations from GEO
Set type: genes differentially expressed after treatment with a drug or compound
Resource: http://www.ncbi.nlm.nih.gov/geo/

Up-regulated or higher (200):
Snu13, Ctrb1, Acaa2, Serpina3n, Cox6c, Gpx3, Tnni3, Dnajc7, Zwint, Ywhaz, Retreg1, Uqcrh, Pkm, Hba-a2, Arl2bp, B2m, Prkaca, Tpt1, Actg1, GM19558, Cd74, Igf2r, Pgk1, Pcolce, Pfkl,
Phyh, Ptms, Sgce, Tram1, Irf2bp1, Rpl23a, Mybpc3, Col3a1, Ctrl, Tpi1, H1f10, Cstb, Psap, Zfp36l1, Atp5mk, Lmo7, Pip4k2c, Hbb-b1, Hdgf, Slc30a3, Hnrnpl, Plac8, Oxt, Ndufs6, Hspe1,
Mettl9, Uqcrc2, Cbx3, Ramp1, Myl2, Taf9-ps, Ndufb7, Hsp90aa1, Cyp1b1, Rhoa, A4galt, Agpat1, Ndufb5, Skp1, Ly6a, Prkar1a, Gm6570, Tubb3, Pigr, Rps28, Capns1, Basp1, Tmed9, Idh2, Slc9a1,
Sprr2e, Gpi1, C3, Ncbp2as2, H2-T18, Apoe, Arfgap2, Txn2, Phpt1, Ctnnd1, Mlf1, Gja1, Cav1, Col6a1, Rps27rt, Snrpb, Med27, Rab20, Gng5, Ube2r2, Cox5b, Nras, Pcid2, Col1a1, Myl3,
Arhgdia, Col4a2, Ypel3, Pdgfa, Hopx, Ptgds, Map1lc3a, Mrpl52, Sdhb, Cox6a2, Fam162a, Ankrd1, Ppia, Rps6, Ptprn, Rpl10a, Rack1, Gstm1, Uqcrb, Actc1, Hba-a1, Rpl8, Nnt, Ier3, Tnnc1,
Gm9292, Dlk1, Ctss, Rps10, Lum, Aopep, Rnf10, Tuba1b, Psme2, Lmnb1, Tmem250, Gapdh, Sem1, Ldb3, Fmc1, Fkbp8, Nipsnap2, Dnaaf10, Slc25a4, Dsp, Sf3a2, Hbb-b2, Gm10709, Scd2, Rps27a,
Vamp8, Anxa5, Adam28, Anapc11, Mrpl30, Ppp1cb, Fn1, Gm11353, Mypop, Fstl1, Lpp, Myh7, Qdpr, Col1a2, Gpc3, Rpl41, Timm23, Rpl37a, C1qa, Dcn, Arpc3, Tnni1, Mcrip1, Sprr1b, Rps23,
Pdia3, Cyp1a1, Nppb, Rbm4b, Calm1, Rpl37, Mfap2, Reg3g, Gpr50, Ugdh, Arf5, Ywhag, Tnnt2, Ifitm3, Laptm4a, Rps24, Cox6a1, Sparc, Zc3h3, S100a8, Ptma, Dynll1, Gm9222, Cox7b, Snx3

Down-regulated or lower (400):
2810025M15Rik, 6430706D22Rik, Abcc9, Acadl, Aco2, Acta1, Acta2, Actn4, Adcy6, Ago2, Ak1, Akr1a1, Alas1, Aldoa, Anln, Anp32a, Anp32b, Anxa2, Anxa6, Ap3d1, App, Arf4, Arglu1, Arhgap1, Arhgef7,
Arih1, Arl5a, Arpc2, Atf4, Atox1, Atp1a1, Atp5c1-ps, Atp5f1e, Atp5po, Atp6v0e2, Atp6v1d, Atp6v1g1, Banf1, Bpgm, Brk1, Bsg, Calu, Capza1, Capzb, Casq1, Cavin1, Ccnb1, Ccnb2, Ccnd3, Cct4,
Cct7, Cd164, Cd24a, Cdc20, Cdc37, Cdh5, Cdk1, Cdkn1c, Cfl1, Chchd10, Chd4, Ckb, Cks2, Cldn5, Clic1, Clic4, Clk1, Cltc, Cnbp, Cnn3, Cnot1, Cnpy2, Coa3, Cog6, Col4a1,
Col5a2, Colgalt1, Copb2, Cops6, Coq9, Coro1c, Cpt1a, Crat, Crip2, Cs, Csnk1a1, Csnk1g2, Csrp3, Ctbp1, Ctdsp2, Ctnna1, Ctnnb1, Ddah2, Ddc, Ddr1, Ddx17, Dennd5a, Dnajc8, Dstn, Dynlrb1,
Ech1, Eef1a2, Eef2, Ehmt2, Ei24, Eid1, Eif1, Eif3c, Eif3d, Eif3g, Eif3l, Elavl1, Elob, Eng, Eno1b, Eno3, Erdr1x, Erh, Esd, Etfb, Ewsr1, Extl3, F11r, Fabp3, Fastk,
Fhl2, Fhod3, Fkbp1a, Fkbp4, Fkbp9, Flii, Fxyd1, Gdi1, Glg1, Glmp, Gm10221, Gm11847, Gm15772, GM19491, Gnai2, Gnb2, Gorasp2, Gsk3a, Gspt1, Gtf2a2, Gtf3c1, Gys1, H2ac6, H2ax, H2az2,
H3f3b, Hadh, Hadhb, Hif1a, Hint1, Hk1, Hmgb1, Hnrnpa2b1, Hnrnph1, Hnrnpk, Hprt1, Hsbp1, Hsdl2, Hspa5, Hspa9, Hspd1, Idh3g, Igf2, Ilf3, Isoc1, Jpt1, Jtb, Jund, Kansl2, Kdm3b,
Kif23, Lama4, Lclat1, Ldha, LOC674800, Lrpprc, Lsm7, Ltbp4, Mad2l1, Maf1, Maged1, Maged2, Marchf5, Marchf6, Marcks, Mark2, Mb, Mcm7, Mef2a, Mef2d, Mest, Mgp, Micos10, Mir686, Morf4l1,
Morf4l2, Mpc2, Mprip, Mrfap1, Mrpl16, Mrpl18, Mrps34, Mrps7, Msn, Mt2, Myh6, Myl1, Myl12a, Myl12b, Myl4, Myom1, Naa40, Nckap1, Ncor2, Nde1, Ndufa13, Ndufa5, Ndufa9, Ndufb3, Ndufb6,
Ndufc1, Ndufs1, Ndufs3, Ndufs5, Ndufv1, Nek7, Nfkb1, Nhp2, Nid2, Nisch, Nono, Nop10, Nppa, Nrap, Nrdc, Nt5dc2, Nudt3, Oaz2, Ogdh, Id3, Otud4, Pcbp1, Pcdha12, Pcna, Pdcd5,
Pdha1, Pdhb, Pdia6, Perp, Pfkm, Pgam1, Pgam2, Phb2, Pla2g12a, Plagl1, Plxnd1, Pnrc2, Pomp, Ppp2r1a, Ppp3r1, Prdx5, Prnp, Prpf6, Psma2, Psmb2, Psmb7, Psmd4, Ptp4a1, Ptpn1, Pttg1ip,
Puf60, Pygm, Qars1, Rab18, Rabac1, Rac1, Rad21, Raf1, Ralbp1, Ran, Rbbp7, Rbm39, Rbx1, Rcan1, Rnf141, Rnf167, Rnf5, Romo1, Rpa1, Rpl18, Rpl21, Rpl22l1, Rpl28, Rpl36, Rpl5,
Rpl6, Rpl7, Rpl7a, Rpn2, Rps11, Rps15a, Rps16-ps2, Rps17, Rps19, Rps2, Rps26, Rps3, Rps3a1, Rps5, Rps7, Rrad, Rtraf, S100a10, Safb, Samm50, Sdhc, Sdhd, Selenof, Selenot, Serpinh1,
Sftpc, Sh3bgr, Sh3bp1, Slc25a11, Slc2a1, Slc6a6, Slmap, Smc2, Smdt1, Smyd1, Snrpd2, Sod1, Sox4, Spag7, Sparcl1, Sptan1, Sptbn1, Srsf2, Srsf9, Ss18, Sspn, Stip1, Stmn1, Sucla2, Suclg1,
Sumo1, Sumo3, Sun2, Svil, Sypl1, Tab2, Tgfb1i1, Thrap3, Timm17a, Tm9sf1, Tmem119, Tmem126a, Tmem176b, Tmem234, Tmsb10, Tnnt1, Tomm7, Tpp1, Tradd, Trak1, Trim28, Trir, Tsc22d1, Tubb5, Tubb6,
Tubg1, Txn1, U2af1, Uba2, Ubb, Ubc, Ube2n, Ube2s, Ubl5, Uqcr11, Uqcrc1, Vbp1, Vegfa, Vegfb, Wbp1l, Wdr1, Wdr77, Xpnpep1, Ybx1, Ybx3, Ywhah, Zc3h14, Zfand6, Zfp322a, Zmynd11

Study: GSE2812
